# CPC005 A375 6H-sdm25n hydrochloride-10.0

Organism: Homo sapiens
Source: Enrichr library LINCS L1000 Chem Pert
Set type: genes differentially expressed after treatment with a drug or compound
Resource: https://clue.io/

Up-regulated or higher (42):
- ADH5 (alcohol dehydrogenase 5 (class III), chi polypeptide)
- APEH (acylaminoacyl-peptide hydrolase)
- APPBP2 (amyloid beta precursor protein binding protein 2)
- ARFGAP1 (ARF GTPase activating protein 1)
- ARHGAP33 (Rho GTPase activating protein 33)
- ARHGAP35 (Rho GTPase activating protein 35)
- ARID1A (AT-rich interaction domain 1A)
- ATF7IP (activating transcription factor 7 interacting protein)
- ATMIN (ATM interactor)
- ATP1A1 (ATPase Na+/K+ transporting subunit alpha 1)
- ATXN10 (ataxin 10)
- ATXN7L1 (ataxin 7 like 1)
- BABAM2 (BRISC and BRCA1 A complex member 2)
- BNC2 (basonuclin zinc finger protein 2)
- BTN3A2 (butyrophilin subfamily 3 member A2)
- CACNA1C (calcium voltage-gated channel subunit alpha1 C)
- CD69 (CD69 molecule)
- CDC45 (cell division cycle 45)
- DNAJC16 (DnaJ heat shock protein family (Hsp40) member C16)
- EN1 (engrailed homeobox 1)
- ETF1 (eukaryotic translation termination factor 1)
- GABRA4 (gamma-aminobutyric acid type A receptor subunit alpha4)
- HLF (HLF transcription factor, PAR bZIP family member)
- IGHM (immunoglobulin heavy constant mu)
- KNL1 (kinetochore scaffold 1)
- MELK (maternal embryonic leucine zipper kinase)
- NTRK2 (neurotrophic receptor tyrosine kinase 2)
- PDE4DIP (phosphodiesterase 4D interacting protein)
- PHKB (phosphorylase kinase regulatory subunit beta)
- PLP1 (proteolipid protein 1)
- PLS3 (plastin 3)
- PPP1R17 (protein phosphatase 1 regulatory subunit 17)
- REX1BD (required for excision 1-B domain containing)
- RPL18 (ribosomal protein L18)
- SCARB1 (scavenger receptor class B member 1)
- SIKE1 (suppressor of IKBKE 1)
- SLC22A1 (solute carrier family 22 member 1)
- SLC38A7 (solute carrier family 38 member 7)
- SQLE (squalene epoxidase)
- SRC (SRC proto-oncogene, non-receptor tyrosine kinase)
- SRGN (serglycin)
- TMEM97 (transmembrane protein 97)

Down-regulated or lower (39):
- AGL (amylo-alpha-1,6-glucosidase and 4-alpha-glucanotransferase)
- AP1S1 (adaptor related protein complex 1 subunit sigma 1)
- ATP6V0C (ATPase H+ transporting V0 subunit c)
- BRCA2 (BRCA2 DNA repair associated)
- C6orf47 (chromosome 6 open reading frame 47)
- CACNB1 (calcium voltage-gated channel auxiliary subunit beta 1)
- CCDC30 (coiled-coil domain containing 30)
- CEP68 (centrosomal protein 68)
- CLU (clusterin)
- COPS7B (COP9 signalosome subunit 7B)
- DNAH17 (dynein axonemal heavy chain 17)
- DOCK6 (dedicator of cytokinesis 6)
- FASTKD5 (FASTK mitochondrial RNA regulator 5)
- GOLGA1 (golgin A1)
- HSPG2 (heparan sulfate proteoglycan 2)
- IDUA (alpha-L-iduronidase)
- IL6ST (interleukin 6 cytokine family signal transducer)
- INF2 (inverted formin 2)
- IPPK (inositol-pentakisphosphate 2-kinase)
- ITGA2 (integrin subunit alpha 2)
- ITGA4 (integrin subunit alpha 4)
- KLHL27 (kelch like family member 27)
- KTN1 (kinectin 1)
- MIA2 (MIA SH3 domain ER export factor 2)
- NPR1 (natriuretic peptide receptor 1)
- OR10J1 (olfactory receptor family 10 subfamily J member 1)
- PLA2G2E (phospholipase A2 group IIE)
- PMS2P5 (PMS1 homolog 2, mismatch repair system component pseudogene 5)
- PVR (PVR cell adhesion molecule)
- SMC4 (structural maintenance of chromosomes 4)
- SRCAP (Snf2 related CREBBP activator protein)
- TBC1D1 (TBC1 domain family member 1)
- TRMT5 (tRNA methyltransferase 5)
- UCP3 (uncoupling protein 3)
- UGCG (UDP-glucose ceramide glucosyltransferase)
- USP6NL (USP6 N-terminal like)
- ZMIZ1 (zinc finger MIZ-type containing 1)
- ZNF821 (zinc finger protein 821)
- ZNF83 (zinc finger protein 83)
